Screen: Increased/decreased drug resistance in HAP-1, Methyl methanesulfonate (MMS) 88.5 µM
Species: Homo sapiens
Database: BioGRID ORCS
Description: The authors screened for human ubiquitin pathway genes, including 629 E3 ubiquitin ligases and 56 deubiquitinating enzymes (DUBs), whose knockout led to increased resistance to the specified drug (positive log2fc) or increased sensitivity to the drug (negative log2fc).|Biological process: DNA damage
Cells: HAP-1 (Chronic Myelogenous Leukemia Cell Line)
Setup: Drug Exposure, 8 Days, Methyl methanesulfonate (MMS) 88.5 µM
Phenotype: response to chemicals
Library: CRISPRn (Hundley, 2021) (CRISPRn, knockout, Cas9)
Format: Pool, positive and negative selection
Genes scored: 697
Analysis: Log2 Fold Change (L2FC)
Hit criterion: Score.1 (Log2FC) <= -0.3 AND Score.2 (p-Value) <= 0.01 OR Score.1 (Log2FC) >= 0.3 AND Score.2 (p-Value) <= 0.01
Study: Hundley FV (2021), PMID 33539788

Hits (7):
- RFWD3 (ring finger and WD repeat domain 3): Log2FC -0.762
- RNF25 (ring finger protein 25): Log2FC -0.618
- RAD18 (RAD18 E3 ubiquitin protein ligase): Log2FC -0.589
- USP34 (ubiquitin specific peptidase 34): Log2FC -0.479
- FBXW7 (F-box and WD repeat domain containing 7): Log2FC -0.463
- FANCL (FA complementation group L): Log2FC -0.36
- SKP2 (S-phase kinase associated protein 2): Log2FC 0.427
